# Sivelestat (sodium tetrahydrate)_HS-578T

Organism: Homo sapiens
Source: Harmonizome dataset Tahoe Therapeutics Tahoe 100M Perturbation Atlas
Set type: drug perturbation
Association: gene-drug perturbation associations by differential expression of gene following drug perturbation
Measurement: gene expression by RNA-seq

Sivelestat (sodium tetrahydrate) perturbation in HS-578T cell line (Tahoe Therapeutics)

Increased expression (100):
FN1 HSPA5 TRIO UBR5 FNDC3B COL6A3 SPOCK1 CANX KCNMA1 MYH9 LDHA SPAG9 ARRDC3 ELL2 CAMTA1 PLEC CADM1 ATP13A3 ZNF292 NAMPT SPTBN1 ESYT2 HSP90B1 HYOU1 PDE10A
KLF7 SMAD3 PRELID2 OGA HIVEP2 SOD2 GRB10 ERO1A LOXL2 HOOK2 STAT1 TNS1 TFG PARP14 APP YEATS2 CTNNA1 HELZ PTK2 FMNL2 SLC6A6 DLG1 TENT4A TRAM2 EEF2
RERE COL4A1 MARCHF6 CALR PDIA6 NAV2 ADAM17 MRTFA CD109 UBA6 SHB KDM3A CABIN1 YWHAQ DOCK7 PLOD2 DYRK1A COL7A1 ASAP1 FAM13A KMT2C RARB MED13L TNFRSF10B FLNB
SUCO PABPC1 USP3 WSB1 TNIP1 AKT3 DPYSL3 ARHGAP35 HSP90AB1 RBM39 MBOAT2 MGAT5 QKI BNIP3L AHNAK ICAM1 CLIC4 ARHGAP29 CCNY MMAB RLF TSC22D2 XPO1 RALGAPA2 SKIC3

Decreased expression (100):
VIM, COL1A1, GAPDH, SERPINE1, COL1A2, TIMP3, TMSB10, SPARC, MT2A, STC1, ACTG1, TMEM158, IGFBP3, INHBA, RPS8, S100A9, TPM4, RPL35A, FTL, CALD1, LIMS1, TGFBI, IER3, MARCKS, ADAMTS6,
CD44, F3, TM4SF1, NKAIN3, S100A6, LGALS1, TPT1, CLMP, TMSB4X, GLIS3, CDH13, HLA-B, IGFBP7, FBN1, HSP90AA1, EIF1, ASPH, S100A10, LOX, PTMA, ARL4C, RPS6, RPL28, CXCL8, VCAN,
RPL11, RPS13, RPL26, IL6, CALM1, CAVIN1, EGR1, VCL, RPS21, POTEF, RPL8, LMO4, HMGA2, UQCRB, RPL30, RRBP1, B2M, SERPINE2, SDC2, RPS24, RPL23, RPS19, TFPI, TIMP1, RACK1,
RPL34, LRRFIP1, RPLP1, PFN1, NAV1, PRSS23, RPL12, RPLP2, CTSB, LMNA, SOX4, GOLGB1, RABGEF1, RAB2A, KPNB1, PSMA7, TMED9, OXR1, EXT1, COL6A2, ST3GAL1, RPS27A, OSMR, PRRC2C, SH3BGRL3
